Organism: Homo sapiens
Source: Harmonizome dataset LINCS L1000 CMAP CRISPR Knockout Consensus Signatures
Set type: gene perturbation
Association: gene-gene associations by differential expression of gene A following perturbation of gene B
Measurement: gene expression by L1000 assay

Increased expression (250):
LSM5, CA2, FABP1, ZW10, RPS4Y1, PRDX2, NPY, CRYBG1, KDM5D, FBP1, LEFTY1, FHL1, AOC1, SLC39A8, DIXDC1, CXCL14, CHKB, PDE2A, DMBT1, HACD2, REG3A, OLFM4, KRT20, CD200, CDC20,
SLC3A1, TTC19, DHRS11, PRKCB, FZD5, KIF14, DPYSL3, EIF1AY, SLC16A1, SRSF1, ZG16, PPP2R1B, ESR1, ETFB, KIF20A, CLCA1, CD93, LMNB1, LAMP5, FKBP5, NR4A2, NETO2, CRIP2, FLNA, NPTX1,
MYH11, TNC, GDE1, XPO7, HIP1, ATP8A1, SLC26A3, TMPRSS2, TLK2, ACTB, GPA33, RAD51C, MT1E, SLC43A3, AREG, ABCC3, EPHB2, MAOA, SFTPC, APLP2, REG1A, TSPAN7, ADGRA3, CADM1, ASRGL1,
PCP4, CDC45, PRC1, CCL4, KCTD12, DACH1, ELAPOR1, LGALS4, GTSE1, XK, RASA4, REEP1, LGALS1, FEZ1, ATP1A1, ZBTB10, TRAPPC10, MS4A12, GPR183, NCAPD3, HYOU1, PAFAH1B1, PLA2G2A, PCK1, HSD11B2,
GSN, NEMP1, UBR7, NAV2, YTHDF1, CEP70, ABR, C14orf132, CASP1, HPRT1, GANAB, LGR4, SIRT3, MT1M, PPP1R1A, CCNE2, CALML4, SPAG5, EI24, HLA-G, DEFA5, RANBP1, PARP1, NELL1, LCP1,
SHC1, ODC1, UGT2B17, PRKRA, NUDT9, ATAD2, ASF1B, NCBP1, TXNIP, MAOB, GSTM3, BST2, C4BPA, TGFBR2, CNN1, ABCF2, PARP2, ITSN1, HLA-C, S100A10, CNR1, SELENBP1, GRB14, GOLM1, DCTN4,
U2AF1, SLCO2A1, HADHA, NDUFB4, RAB23, SCG5, MEX3D, NRGN, PLA2G12A, MKI67, PNMA1, ZNF124, CCNB2, NAT2, SMAD4, DIAPH2, SH3BGRL, MGP, TLE4, P4HB, UBE2G2, SLC6A8, HS2ST1, PCLAF, PRPF4,
REG1B, GPD1L, CDHR1, MAP3K5, BLTP2, CASP6, DEGS1, TPX2, ITPR1, NCAPG2, GPSM2, POGLUT2, ACAA2, FOXF1, TGFB1, DDX3Y, H2AZ2, SYNE2, ACLY, SPON1, AKAP7, SLC35D1, TIMELESS, DNASE1L3, CDH17,
CD99, NELFCD, DEFA6, ACAT1, PSAT1, HELLS, TMSB15A, IVNS1ABP, MTMR2, CENPE, CFTR, MCM3, SLC39A6, IGFBP5, SATB2, TSC22D1, EOGT, RAB21, PRKDC, UBE2S, TAF9B, PID1, NUDT21, PAK1, HLA-B,
CNOT8, UGT2B15, DKFZP586I1420, YPEL1, AKR7A3, IRX5, IL10RA, TRPM4, VEZF1, SST, HSD17B6, ISOC1, ADSL, RALGAPA1, TEK, DLAT, TTC39A, YIPF5, AQP1, FOXM1, PITPNA, PTS, CARMIL1, AK5, INTS3

Decreased expression (249):
MAGEA3 MNAT1 S100P LTF KRT23 DKK1 CXCL8 S100A9 S100A8 S100A7 CSTA MAGEA12 MSMB KRT13 DLK1 XIC ADM S100A12 PERP FXR1 KRT7 TIMM9 KRT14 SLPI ZIC1
MYBPC1 EGFL6 KRT6A TNFAIP2 KLF2 OXA1L SERPINB3 CTSK KRT15 ASCL1 CHI3L2 SERPINB2 UPK1B ANXA3 VNN2 FGFR3 FABP7 IKBKE SIX1 DHRS2 ROBO1 MUC5AC QPCT PRAME SNAI2
HSPA6 PLXNC1 SSX1 F5 AKAP12 FXYD5 NID2 IGF2BP3 SLC38A6 FPR1 HSPA2 CD59 MARCKS PDGFRA MEOX2 TESC HMGCS1 BASP1 S100A11 IL1RN TUBB2B RRAGD KRT5 LCN2 FXYD3
ALOX5 KRT17 KLK10 NCF4 NRN1 MME CEMIP MGAM STEAP1 PI3 LY6D DIPK1A KRT81 PTPRZ1 GPRC5A MAGEA4 SERPINA3 TACSTD2 GABRP SLC7A7 SPRR3 CLTB HLA-DQA1 ALDH3A1 TFRC
OXTR TRIM29 KAZN SAMD4A GCH1 GRB7 ADD3 BPI APOBEC3A TWIST1 CALML5 CKAP4 HSPA1A EHBP1 TCTA PSG5 SERPINB5 FCGR3B DRC9 SPRR1B DSP CDK14 ME1 FMO1 LY96
LRRC23 IFIT1 CEL HSPB8 CSRP3 CDKN1A LIMCH1 CIAO3 PLBD1 DCN KRT16 CYB5R1 CAPN3 MTUS1 REV3L SULT1C2 CYP24A1 STK10 TCN1 CHIC2 CAPRIN2 WASHC4 CD248 P2RX5 CXCL1
TRAF3IP2 NCF1C CYP4B1 OAS1 CXCL5 TUBB2A PMP2 ATOX1 CALML3 ALDH2 MAL ELOVL5 BAMBI PSMC6 PSCA ALDH1A1 NEBL CLEC7A TNFAIP6 DDX42 LHFPL6 RFTN1 CTSH PITX3 GADD45A
SGCE BICC1 SOBP KCNJ16 ERGIC2 PCOLCE2 S100A2 LYPD3 POU2AF1 H2BC12 SERTAD2 SCD5 UQCRH KLK11 PLPP3 SNAPC1 COL11A1 MAST4 FZD10 LHPP MMP1 FOSL1 MTCL1 TACC2 GPRC5B
SRPX IFI44L CRISP3 CXCL10 ENAH ASPA TNFRSF1A FOXC1 NEAT1 THBS2 SCEL POPDC3 SERPINB4 FCN1 SERPINA5 CLC COPS7A CYP1B1 CNTN1 ANXA1 GPX2 SLC6A14 MSRB1 GSDME BMP7
NAMPT RTCA CSF2RB DEFA4 DAAM1 TMEM176A CD163 KRT6B DTNA PDZD2 KLK6 CYP26B1 CSRP2 FIS1 EMP1 CLCA2 ZNF395 ADRB2 GPR87 LGMN TNFSF4 TP63 MAP9 ALDH3B2

Set: PRKACB
protein kinase, cAMP-dependent, catalytic, beta. The protein encoded by this gene is a member of the serine/threonine protein kinase family. The encoded protein is a catalytic subunit of cAMP (cyclic AMP)-dependent protein kinase, which mediates signalling though cAMP. cAMP signaling is important to a number of processes, including cell proliferaton and differentiation. Multiple alternatively spliced transcript variants encoding distinct isoforms have been observed. [provided by RefSeq, Jul 2014] (NCBI Entrez Gene Database, 5567)
Link: https://ncbi.nlm.nih.gov/gene/5567
